Set: APTO-253_Panc 03.27
Species: Homo sapiens
Database: Harmonizome dataset Tahoe Therapeutics Tahoe 100M Perturbation Atlas
Description: APTO-253 perturbation in Panc 03.27 cell line (Tahoe Therapeutics)
Set type: drug perturbation
Association: gene-drug perturbation associations by differential expression of gene following drug perturbation
Measurement: gene expression by RNA-seq

Increased expression (100):
HSP90AA1, ZSWIM6, WWC1, HIVEP2, PCLO, THBS1, DIAPH3, ARHGAP26, SMC4, HSP90AB1, CCNL1, FAM3C, MKI67, VMP1, NEDD4L, NRIP1, SIK3, CENPF, NR3C1, NFIB, INTS6, SIPA1L1, TSC22D2, TOP2A, TNFRSF21,
NPM1, PABPC1, OSBPL3, ARL15, PCBP2, NCEH1, PTPN14, KDM6A, GPHN, IMMP2L, HSP90B1, ABTB2, ECT2, ADAM9, APLP2, DCBLD2, TRA2B, DNAJC5, IQCJ-SCHIP1, KRT17, VPS13B, RPL3, COBL, FRMD5, HUWE1,
GOLGA4, WDR43, SMOC1, SFPQ, FOSL1, AHR, EPG5, MAPK8, FXR1, ETS1, EEF1A1, KPNA4, NFKB1, ANLN, EPB41L2, ARHGAP29, PSME4, TXNRD1, LATS2, IRS2, WDPCP, RASAL2, TGFB2, TJP1, CD46,
KIF18A, TRIO, SREK1, IL6ST, MYH9, HSD17B12, ELOVL5, EIF4G2, ERC1, ASPM, METTL15, PICALM, ANK3, PDIA6, GALNT2, ANKRD33B, CLIP4, RB1, RBM26, LRPPRC, CEP128, PCCA, CABIN1, UMAD1, SLC12A2

Decreased expression (100):
- TPT1 (tumor protein, translationally-controlled 1)
- LAMB3 (laminin subunit beta 3)
- LAMA4 (laminin subunit alpha 4)
- EMP1 (epithelial membrane protein 1)
- TMSB4X (thymosin beta 4 X-linked)
- LMO7 (LIM domain 7)
- ITGA2 (integrin subunit alpha 2)
- ACTG1 (actin gamma 1)
- HMGA1 (high mobility group AT-hook 1)
- HLA-B (major histocompatibility complex, class I, B)
- TPM4 (tropomyosin 4)
- RPL35A (ribosomal protein L35a)
- ANXA2 (annexin A2)
- TMSB10 (thymosin beta 10)
- GAPDH (glyceraldehyde-3-phosphate dehydrogenase)
- PTMA (prothymosin alpha)
- IGFBP3 (insulin like growth factor binding protein 3)
- FUT8 (fucosyltransferase 8)
- LAMC2 (laminin subunit gamma 2)
- F3 (coagulation factor III, tissue factor)
- CD44 (CD44 molecule (IN blood group))
- KRT19 (keratin 19)
- RPS6 (ribosomal protein S6)
- HLA-E (major histocompatibility complex, class I, E)
- SERPINB1 (serpin family B member 1)
- RPL37A (ribosomal protein L37a)
- AHNAK (AHNAK nucleoprotein)
- IGF2BP2 (insulin like growth factor 2 mRNA binding protein 2)
- RPS8 (ribosomal protein S8)
- RPL37 (ribosomal protein L37)
- FN1 (fibronectin 1)
- RPL31 (ribosomal protein L31)
- RPS29 (ribosomal protein S29)
- SACK1A (scaffolding CK1 anchoring protein A)
- ARHGAP5 (Rho GTPase activating protein 5)
- G0S2 (G0/G1 switch 2)
- RPS27A (ribosomal protein S27a)
- WSB1 (WD repeat and SOCS box containing 1)
- RPLP1 (ribosomal protein lateral stalk subunit P1)
- PARP14 (poly(ADP-ribose) polymerase family member 14)
- DSG2 (desmoglein 2)
- ITGA3 (integrin subunit alpha 3)
- MBOAT2 (membrane bound glycerophospholipid O-acyltransferase 2)
- RPS25 (ribosomal protein S25)
- EIF1 (eukaryotic translation initiation factor 1)
- RPL12 (ribosomal protein L12)
- NPEPPS (aminopeptidase puromycin sensitive)
- RPL23 (ribosomal protein L23)
- RACK1 (receptor for activated C kinase 1)
- WFDC2 (WAP four-disulfide core domain 2)
- S100A6 (S100 calcium binding protein A6)
- RPS3 (ribosomal protein S3)
- HLA-A (major histocompatibility complex, class I, A)
- NDRG1 (N-myc downstream regulated 1)
- ASPH (aspartate beta-hydroxylase)
- MT2A (metallothionein 2A)
- RPS19 (ribosomal protein S19)
- ITGB1 (integrin subunit beta 1)
- RICTOR (RPTOR independent companion of MTOR complex 2)
- MAML2 (mastermind like transcriptional coactivator 2)
- RPS13 (ribosomal protein S13)
- RPS24 (ribosomal protein S24)
- SYT14 (synaptotagmin 14)
- RAB11FIP1 (RAB11 family interacting protein 1)
- KRT7 (keratin 7)
- PLAU (plasminogen activator, urokinase)
- ARHGEF3 (Rho guanine nucleotide exchange factor 3)
- CD2AP (CD2 associated protein)
- SMURF2 (SMAD specific E3 ubiquitin protein ligase 2)
- YWHAZ (tyrosine 3-monooxygenase/tryptophan 5-monooxygenase activation protein zeta)
- LRRFIP1 (LRR binding FLII interacting protein 1)
- INPP4B (inositol polyphosphate-4-phosphatase type II B)
- PGK1 (phosphoglycerate kinase 1)
- AGAP1 (ArfGAP with GTPase domain, ankyrin repeat and PH domain 1)
- SQSTM1 (sequestosome 1)
- KLF5 (KLF transcription factor 5)
- RPL34 (ribosomal protein L34)
- KPNB1 (karyopherin subunit beta 1)
- CALM2 (calmodulin 2)
- B2M (beta-2-microglobulin)
- RPL36A (ribosomal protein L36a)
- MEF2A (myocyte enhancer factor 2A)
- HLA-C (major histocompatibility complex, class I, C)
- PLSCR1 (phospholipid scramblase 1)
- MACF1 (microtubule actin crosslinking factor 1)
- RPS21 (ribosomal protein S21)
- FTL (ferritin light chain)
- EGFR (epidermal growth factor receptor)
- RPL26 (ribosomal protein L26)
- PARP4 (poly(ADP-ribose) polymerase family member 4)
- SOX4 (SRY-box transcription factor 4)
- SULF2 (sulfatase 2)
- HMGA2 (high mobility group AT-hook 2)
- RPL19 (ribosomal protein L19)
- GULP1 (GULP PTB domain containing engulfment adaptor 1)
- SVIL (supervillin)
- RPL38 (ribosomal protein L38)
- ERO1A (endoplasmic reticulum oxidoreductase 1 alpha)
- MYO6 (myosin VI)
- CD9 (CD9 molecule)
